Gene set: BB-93-VT73_0.1uM
Species: Homo sapiens
Database: Harmonizome dataset NIBR DRUG-seq U2OS MoA Box Gene Expression Profiles
Description: Dose=0.1uM, 2-Benzyl-3-mercaptopropanoic acid targeting CPA1 (Novartis, 194327)
Link: https://pubchem.ncbi.nlm.nih.gov/compound/194327
Set type: drug perturbation
Association: gene-drug perturbation associations by differential expression of gene following drug perturbation
Measurement: gene expression by RNA-seq

Increased expression (141):
NPC2, RPL32, GSN, RPL23, CD300LB, RPS13, CXCL14, RPL31, SRP14, RPL34, LDHB, NAP1L1, RPS17, RPS12, SF3B6, GFI1B, RPL27A, UQCRQ, RPS23, GNAS, RPS27A, CDKN3, MAGED1, RPL6, ATP5PO,
PSMG2, RPS11, RPS27L, RPS16, RPS8, UTS2B, RPS4X, NNMT, PCLAF, RPL5, RPL10A, LCMT1, ALDH7A1, RPL19, RPS24, HBG2, STMN1, KTN1, DYNLL1, BEST1, RPL11, DDX5, CCN2, HSP90AB1, FN1,
UBE2E3, ENC1, RRM2, MAF, NDUFS5, PXMP2, RPL7, UACA, RPL23A, PAGE2B, SMIM29, MORF4L1, DHX40, CNN3, RPS3A, KLHDC2, FDFT1, MICOS10, NDUFS2, PIH1D2, DNAJC8, SRSF7, S100A11, MRTFB, RPS29,
IFI27L2, VMP1, RPL26, KIAA0408, GLRX, CALM2, DUT, LEMD1, CALM1, KLRC2, ZNF90, COX6A1, POLR1D, ACADM, PSMB1, MRFAP1, TCEAL4, TMTC1, C5orf46, CCT6A, ZFP36L1, SUB1, NDUFS4, SYNE4, MSANTD3-TMEFF1,
ZCCHC24, CD63, TPM1, RPS21, PWWP3B, ZBTB6, ATP5F1C, MAST3, KCNK1, PHLDA1, OSTC, PTPN2, FANCB, GLS2, PPA1, METTL17, GUCY1A2, BHLHE41, WDR19, ISCA1, TOP2A, GIN1, CMSS1, CAPZA1, UBC,
RLN2, XPO1, CIRBP, KANSL2, SELENOK, CGGBP1, SFTPA2, ANXA7, ZNF292, PCNP, RPS20, SNRPD3, ATIC, SOD1, SNX16, PFDN5

Decreased expression (1027):
KRT81, REXO2, TAGLN2, FKBP4, TK1, EDN2, PVR, SRMS, CAPNS1, GNB2, RHOC, ATP6V0C, OAZ1, TUBB, MAP7D1, CAVIN1, EIF4EBP1, AP1M2, CCDC124, EEF2, PHLDA3, L3MBTL2, IMPDH1, DPM2, CCDC85B,
FLNC, PEA15, GPS1, PTPN18, SH3BGRL3, NELFB, STIP1, SAPCD2, RANGAP1, PSMD3, RALY, VPS37C, SLC1A5, C8orf82, LMNA, HDAC7, RASL10B, GPC1, CSTB, ECHS1, NUTF2, RPL29, FLOT1, JPT1, ATF4,
TOMM40, CD320, PYCR3, MRPS34, NDUFAF8, KCNN4, LOC112694756, SLC25A1, TMEM115, FASN, RPUSD3, BMP4, ARHGDIA, PDLIM1, CCDC137, C19orf33, FDXR, PTPRN, GPX1, PKM, MCAM, CCNI, KRT80, GALE, FJX1,
MYBL2, PWP2, TXNRD2, C11orf68, CCM2, NR1H2, RPS2, SNRPB, CD151, VPS72, GRINA, ATP5F1D, MYDGF, MRPL12, DRG2, AP1S1, MYL9, AURKAIP1, SNX17, RRAS, SEMA7A, SH3RF3, CENPM, MFGE8, MAP2K2,
MRPL4, CALR, CYB5R3, CSRP1, TENT5B, AHCY, PPP1R14B, RBM14-RBM4, MIEF2, SLC7A5, AP2S1, BCL2L12, UBE2O, STUB1, CDC42EP1, HRAS, SAC3D1, FSTL3, CLN6, DHCR7, PLEKHG3, NHP2, MYO1E, EMD, TSPO,
RNF187, NUDC, SF3B4, ISOC2, P4HB, RPS19BP1, PDLIM2, UBL4A, AAK1, AP2M1, CD70, PCBP4, NF2, GAPDH, FSCN1, PRPF31, TSEN54, SDC4, SSBP4, BCAP31, OPA3, MAF1, MBOAT7, EXOSC5, MMP24,
PYCR1, LASP1, PLEKHJ1, POLR2E, CNPY3, JDP2, ADRM1, TNFRSF12A, TRAF4, CLUH, ITGA5, MZT2B, HMGA1, TEDC2, AGPAT2, DVL1, CENPX, PRR5, PHETA2, CLU, ELOVL1, PPP2R1A, DTYMK, MRPL13, PLEKHO1,
CALM3, PTGES2, ARAF, CALB2, HSPBP1, UBE2S, PRKCSH, UNC13D, TUBB6, SELENOW, TKT, CD81, ARF1, B4GALT2, SRXN1, MAP2K3, BAG6, HDLBP, ERI3, MCRIP2, CPA4, EIF2D, TSR3, IBA57, WDR1,
PABPC4, NECTIN2, LY6E, TPI1, CAV1, CDPF1, DCTPP1, BAD, SYNGR2, NRBP1, ZNF503, PAXX, GNB1L, CDC34, NUBP2, SLC52A2, SLC10A3, TWF2, FDX2, PIGS, CPSF1, FUS, OTUB1, INTS1, PPM1G,
GABARAP, TSSC4, PFAS, TIMM13, SELENOM, BRICD5, HIRA, TRIR, CDH4, ZNHIT2, IFRD2, ZNF579, BORCS8, LMF2, MLF2, RTN4RL2, PHF5A, GET4, SEC61A1, SLC75A1, PDZD2, SUV39H1, QPRT, ZNF511, SNAPC1,
MICA, EEF1A2, CLPTM1, KDELR1, SNRPC, B3GAT3, DNLZ, MCUR1, RPLP1, MTCH1, NCS1, SIGMAR1, SLC25A44, CARD10, MAN1B1, CLIC1, BCL7C, PLK1, PRADC1, YDJC, PTPRA, TFDP1, RELL2, SHMT2, DRAP1,
NPPB, MAPK3, IPO4, GNAI2, FLII, DPEP3, SAE1, FLNA, EHD1, DNAJB2, NTMT1, SLC27A5, PCNX3, TAGLN, VPS4A, FES, LPCAT1, LIMK2, TSPAN4, DBNL, ALKBH7, RIPK2, TSC22D4, TRIM28, POLD2,
RAB1B, TNNT2, PRR7, KISS1, ZFPL1, AHSA1, ESYT1, LINC02762, MAP1S, TMEM184B, TIMM50, SMYD5, URGCP, YKT6, RASSF7, CSK, MAD2L2, SPRYD3, VPS51, COG4, DPP7, C8orf33, SNAP47, TBKBP1, SWAP70,
GALK1, NPLOC4, OGFR, DUSP18, HGS, TAC4, AP1B1, EIF3I, CDC37, AUP1, SLC41A3, UBTF, GATAD2B, CEP131, UBL7, MRPS18A, CCDC86, ELP4, BOK, WDR24, LTBR, RIPOR1, CTDNEP1, INPP5K, TARDBP,
CARM1, WDR18, SH3D19, TUFM, UBAP2, PSMD8, RPUSD1, METTL26, MRPL23, UQCC3, GNL1, FKBP2, QSOX2, MED22, COTL1, HM13, SLC25A39, MRPL41, KCNMA1, GNPDA1, FLAD1, RPS6KB2, PRPF8, PICK1, GUK1,
BAX, ZYX, THY1, DAPK3, PCBD1, HSPA4, ARL2, EDARADD, ANAPC11, NME4, CISD3, PLAUR, TMEM160, UPF1, RPSA, CHD4, ITGB5, MRPS2, MFSD2B, IRAK1, EMP3, ESS2, B4GAT1, ATAD3A, HDHD5,
SSH2, SLC19A1, OTUD5, COX8A, FASTKD5, ZSCAN22, SFXN5, PTBP1, LAMTOR1, ILRUN, FAM174C, BDH1, NELFCD, CDA, SLC25A10, PAQR4, HMOX2, HSPB1, TUSC2, PIGQ, AJUBA, C11orf24, R3HCC1, PRMT1, RFC2,
PES1, YIF1B, FTL, HECW1, EIF5AL1, BCL2L2-PABPN1, SGTA, CARHSP1, MPG, GATAD2A, PTOV1, EIF3C, AAMP, ADAM9, DDA1, DDX42, TRIM58, SMG5, UQCC1, PIGU, MEPCE, EIF3G, SLC25A21, MXD3, BCL7B,
MZT2A, LRWD1, GAS2L1, CCDC28B, TXNL4A, TIMM21, LGALS3BP, COMT, GPT2, KANSL3, INF2, SEPTIN9, UPF3A, ALKBH6, NBEAL2, PITX1, MCRIP1, EDN1, SERPINH1, TBC1D22A, AGTRAP, TBC1D16, WBP1, ECSIT, SERF2,
PLIN3, HAGHL, MON1A, PPP5C, PLEKHM2, MOGS, RBFOX3, HRNR, CLMB, SCAMP3, ERGIC1, NIBAN2, HSPA1B, ARPC5L, OAZ2, CCND1, PPP6R1, AFAP1L1, RIN1, BCAT2, MCRS1, ARMC6, EPB41L1, SLC25A19, TPRN,
DUS1L, RAB34, GDI1, CSNK1D, CRABP2, RCC1L, TMED9, LSG1, PPAN-P2RY11, CHST3, IQCC, FGFRL1, TUBB2B, CREB3L4, PLEKHG4, PSME3, PHB2, RPL8, LDB2, PGAM5, PPIE, METTL2A, PLP2, PATZ1, SLC2A3,
TSPAN14, NINJ1, TMEM147, FAAP20, LAMC2, BIN1, ERCC2, ANXA11, CHLSN, CLEC11A, ADAMTS6, MRPS7, ZDHHC8, FIGN, HMBS, SLC2A6, CNN2, PRELID1, PREX1, RIPOR2, CAPN15, TRIP6, MVD, VPS25, PALM3,
CBX6, MGLL, SPTAN1, ARFGAP1, TMEM63B, SSNA1, RHOG, RNPEPL1, ACOT7, AMDHD2, VCP, DDAH2, DDOST, NSFL1C, PRKRIP1, TMX2, PPME1, ZNF467, INTS12, SLC25A23, GPAA1, SLC25A6, THAP7, AKT2, ZNF444,
DLST, SLC6A8, RNF26, SHARPIN, ZNF689, LEPROT, DMTN, COL4A2, METRN, TUSC1, CAPZB, BYSL, DNAJC11, MYO19, HCFC1R1, CYB5A, DAGLB, ERP29, EIF4G1, INKA2, GTF3C5, ZBTB48, ORMDL3, GYS1, ZMAT2,
ABHD15, ZSCAN21, EIF6, QSOX1, TIMM17B, ANKRD52, NME1-NME2, GIPC1, GPX4, TRIM56, SHKBP1, MRPL11, C22orf39, SLC2A4RG, FBXO25, RRP7A, FAM89B, SSR2, PUSL1, REEP5, ATP13A2, DDX56, TRNP1, HOMER3, GPR137,
COPS7B, BOP1, TMEM109, RPS6KA4, POP7, HMCES, DGCR2, SELENOO, DNPEP, ACO2, ABL2, MXRA8, FOXM1, SUGP1, WBP2, KATNB1, CYTH3, NOP2, MAPKAP1, FZR1, RRP8, COQ4, EXOC3, SRP68, STX10,
UNC13B, NAT14, CYB561D2, SLC66A1, LRRC59, ZMYM4, DDB1, MCAT, MECR, VGF, UCP2, STRIP1, MAZ, TMEM132A, HYAL2, MMP23B, PPP1R15A, SERINC2, ATXN7L3B, NPDC1, PARVA, MUSK, STMN3, RHBDD3, PCYT1A,
CCDC24, UBE2J2, CRIP2, LDLR, GRPEL2, CTU2, EFTUD2, TMUB1, NECAB3, ACTR1A, C1QL1, UCK2, MCM5, MPP2, CRYBG2, MED16, ABHD12, PLSCR3, RAB4A, EXOSC4, SORBS3, NOC2L, PLOD1, ZNF428, YJU2,
B3GALT6, FN3KRP, CAMK1, PCYT2, MAP4, TRIM65, SMAD3, TPD52L2, DLG5, GPRC5A, SNX18, TRAF7, LINS1, PKP3, GNE, C19orf25, EGLN2, ZFAND2B, TSKU, RAB5B, NDUFAF3, CDC25A, RHPN1, ITM2C, COX20,
ACIN1, MVK, SNAPC2, PHYHD1, CHORDC1, TARBP2, GTPBP6, LFNG, AIF1L, PANX1, NCAPH, MCM7, GABBR2, MYH9, MOB3B, YBX3, GADD45B, SRRT, KIF2C, PLEC, ZNRF1, ARPC1B, ANAPC7, TRIM16, PRR11,
AGBL5, NOL6, CUTA, MAB21L4, IKBKG, EFNA3, RSL1D1, PHF19, WWC1, FBXW5, CHCHD6, CDK16, TIMM44, BRD2, TUFT1, ESRRA, LRRN2, CKB, DDX39B, DVL2, NAP1L4, FSTL1, SCRIB, PREPL, ZXDC,
AP5S1, ANKRD39, GJB3, LSM10, SF3B3, PHGDH, NFYC, SIVA1, CCNE1, SLC20A2, GSTM4, MRPL30, SCARA3, RNF216, PPIF, ZFPM1, ZNRD2, PIGT, SUMF2, PLA2G15, INTS11, TMEM120B, ZNF530, SAFB, CLPP,
ORAI2, TMEM54, RBMS2, DPYSL5, LRPAP1, PSMD13, SOX12, LAYN, FAM110A, APOBEC3C, MOGAT1, LPGAT1, TMEM51, ALDH4A1, IMP4, ACO1, MRGBP, TACR1, CGB8, NLGN2, HNRNPUL2, TRAPPC10, CSDC2, PFKL, PDGFRB,
HAX1, TCF15, APEX2, GANAB, URM1, APEH, RIC8A, RAD23A, NDUFB10, GP6, TXNRD1, AP1M1, PLD3, SLC12A7, DPYSL4, TMEM201, SUN2, TLE5, VDAC2, DGCR6L, FARP2, MAN1C1, VEGFB, NR1H3, SMARCB1,
KIRREL3, TRPM2, IGSF8, FKBP15, CAPN1, ZNF213, PACSIN3, MRPL45, SPANXB1, RELA, TAF6, RNASEH1, PDLIM5, POFUT1, GLG1, PRDX5, PPP1R16A, DBN1, HOMER2, DDX49, GMPPB, ILK, CBX2, ENSA, GGA1,
FCSK, PEX5, SMG9, AP2A1, SUGCT, TUBGCP6, ZNF395, RITA1, ETNK2, GET3, CS, CYBC1, SDHA, MRPL55, UBTD1, XPO6, SLC66A2, GRK5, GHDC, CDIPT, GPRIN1, GPRC5C, INPP5A, GLE1, NCAPD2,
BCKDHA, DDX23, PRPF19, NME3, CLASP2, STIMATE, KREMEN2, MISP, SMIM10L1, RPL7L1, MT1E, VSTM1, PLOD3, PTPN11, NAA16, KIAA1671, RHOB, ZNF404, LSM2, RPS19, TMEM141, AATF, ERAL1, TRMT2A, GNA11,
CNOT12, GTF2IRD1, AKT1, GRWD1, INO80E, PDE2A, RCC1, GPAT4, NLK, PORCN, IQGAP1, COX6B1, C1QTNF6, GDPD5, SOWAHC, HGH1, PNPO, KLF16, EFHD2, ACTN1, SLCO3A1, FGFR4, GTF3C1, SDF2L1, RAVER1,
TRIM3, ENO2, MTLN, FGD1, AP3S2, SLC71A2, SUPT20H, GSDMD, TMED3, NAGPA, URGCP-MRPS24, CRADD, HSF1, ACTR1B, AK2, TPRA1, TRUB2, USP5, EHMT2, FOXK1, SURF4, DIRAS1, MICALL1, DLGAP3, TAPBP,
DPH2, TUBGCP2, MAFG, SLC35F6, CNOT3, DLK2, DPP9, TRADD, JSRP1, REXO4, TBCB, SCO2, TUBGCP5, DDX54, MFSD12, PDAP1, ZNF592, POLDIP3, HOXA11, PPRC1, SLC46A1, RELT, C1orf122, KRT34, SLC9A3,
SULT1A4, RNF169, RAB36, TBCD, ZBTB7A, PIP4K2A, GLI4, CD99L2, CLPTM1L, RTL8A, TGFB1, ATP5MC2, DEF8, F12, P3H3, PSMF1, KEAP1, HNRNPA2B1, PPP2R5B, MED11, DTX2, FSD1, AIFM2, SF3A1, LIPE,
MID1IP1, TEX264
